Set: NR0B1 knockdown 96h HCC515
Species: Homo sapiens
Database: Enrichr library L1000 Kinase and GPCR Perturbations
Set type: genes differentially expressed after knockdown, knockout, mutation or overexpression of the named gene
Resource: https://clue.io/

Up-regulated or higher (300):
AAK1 ABCC3 ABCD2 ACOXL ACSF2 ADARB2 ADGB ADRA1A AFAP1 AGBL3 AGGF1 AKT2 AMELX ANKRD36BP2 AP1S2 AP4E1 APOOL ARMC9 ASMT ATP6V0E1 ATP8B3 ATXN7L1 B3GALT2 B3GNT4 B9D1
BCL3 BPESC1 BRCC3 BRD8 C1orf216 C9ORF38 CACNA1E CCDC144A CCDC40 CCDC82 CDH18 CDKL5 CDY1 CEP83 CFAP46 CLOCK COBL COL4A3 COL8A1 CREM CSNK1D CTAGE1 CTC1 CUTC CYP1A1
CYP2U1 CYSLTR1 CYSLTR2 DCC DEF8 DKFZP547G183 DMP1 DNAAF1 DPP3 DPP6 EPB41L1 EPB41L4A EPB41L5 EPHA7 EPO ERC1 ERCC5 ETAA1 FAM13C FAM182B FAM76A FBXL8 FBXO21 FBXO4 FCGR1A
FLAD1 FLJ21369 GABPA GAS8-AS1 GCNT2 GFM1 GLRA3 GNRH1 GOLGA2P5 GP5 GPR3 GPR85 GRM8 GSTT1 GUCY1A2 H2BC15 H3C11 H3C7 H4C13 H4C7 HCG4 HCRTR1 HEMK1 HERC2 HERC2P3
HES2 HNRNPA3P1 HOXA4 HSP90AB1 HSPB1 HUWE1 ICE2 IFNA2 IFNA7 IGBP1 IKZF1 IL2 INTS1 INVS ITFG2 JPH2 KCNA1 KCNV1 KIAA0087 KIAA1654 KIF24 KIF25-AS1 KRT35 KSR1 LATS1
LDHAL6B LHCGR LIG4 LINC00474 LINC00837 LOC100127886 LOC100130741 LOC100134713 LOC100505960 LOC100507164 LOC1720 LOC202181 LPL LRRC3 LTF LYRM9 MAGEA8 MAGEB3 MAP2K5 MAPK4 MAPKAPK5-AS1 MAU2 MCF2L2 MCM3AP MFAP3L
MGC4859 MIP MLL4 MLNR MMP27 MORC1 MRNIP MRPS11 MS4A5 MSH4 MTMR8 MYH15 NDUFAF5 NDUFB4 NDUFS4 NELL2 NEU2 NISCH NOL6 NOP14-AS1 NOP16 NPAP1 NPY6RP NRDE2 OCA2
OLAH OR10H2 OR11A1 OR2J2 OR2W1 OR3A2 OR7A5 OVOL2 PACS1 PAPOLB PCDH11X PCDHGA11 PCDHGB6 PCDHGC3 PDE3B PDE6B PDE6C PHF3 PIK3C2B PKD2L2 PLA2G1B PLLP PMS2P1 POU1F1 POU3F4
PPARA PREPL PRKD3 PSORS1C1 PTGDR PTH PTTG2 PURG PVRIG PVT1 PYGO1 QTRT1 RAB9BP1 RAD21L1 RADX RANBP1 RARS2 RAVER2 RFPL1 RIPOR2 ROBO4 RPL5 RPL6 RPS14 RXFP3
SAMD9 SCRN3 SCRT1 SENP5 SERPINI2 SLC16A5 SLC25A31 SLC25A42 SLC26A10P SLC2A4 SLC30A4 SLIT1 SMIM14 SNHG3 SNRNP70 SNTG2 SNX29P2 SPACA1 SPAG6 SPARCL1 SPATA1 SPATA31F2P SPATA6 SSTR2 STAMBPL1
SYCE1L SYT5 TAAR2 TBC1D19 TBL1Y TCL1A TDP2 TFCP2L1 THOC5 TIGD6 TIMM10B TIMM17A TMOD2 TNFRSF4 TNFSF11 TOX TPTE TRPA1 TRPC5 TRPM6 TTLL5 TTTY15 TUBBP5 TUBGCP5 UNC119B
USP27X VAV3 VCX2 WDR77 WRNIP1 XIAP XYLB YY2 ZFP69B ZNF132 ZNF141 ZNF174 ZNF234 ZNF287 ZNF37BP ZNF391 ZNF41 ZNF471 ZNF549 ZNF674 ZNF675 ZNF780B ZNF80 ZNF814 ZYX

Down-regulated or lower (300):
ABRAXAS2, ACTR5, ADAMTSL2, ADCY1, ALPL, AMHR2, ANAPC10, ANXA13, ANXA2, APOC4, APOE, ARL4D, ARMH3, ASAP3, ASF1A, ASIC1, ASIC3, ATG13, ATP7B, ATRN, AURKC, BAG6, BEGAIN, BIRC5, BNIP1,
BORA, BRF1, BRF2, BUD31, C10orf88, C3orf36, CACNA1A, CACNA1I, CAMK2B, CASP4, CCDC25, CCDC69, CCKAR, CD160, CD44, CDC20, CDC25A, CDK5R1, CDKN2D, CEACAM21, CEACAM3, CENPB, CERS2, CES1P1, CETN1,
CFAP410, CHKA, CHRNA10, CHRNE, CHST12, CKAP5, CLEC2D, CNOT8, CNTNAP1, CNTNAP2, COL1A1, COL3A1, COLQ, COX5B, CPN2, CRTC1, CRYGC, CTCF, CXCR3, CYP2A13, CYP3A43, DCLRE1B, DDAH1, DDR2, DERL2,
DIAPH1, DKFZP434A062, DKKL1, DLGAP2, DLX4, DNAJB12, DNAJC22, DOK2, DPF3, DRD4, DTNB, DUSP9, DUX1, ECE2, EDA2R, EEF1AKMT2, ENOPH1, EPOR, ETV7, EXTL3, FAM182A, FANCC, FANCE, FBXW11, FEN1,
FGF7, FHL2, FIP1L1, FOXN1, FSCN3, FUT5, FYCO1, GATAD2A, GBE1, GBP1, GCGR, GDF15, GFI1, GHRH, GJB1, GJB4, GLO1, GMEB1, GPR25, GRAP2, GZMH, H2AC17, H4C4, HADH, HIF1AN,
HLA-C, HYDIN, IFNA17, IGFBP2, INTS8, IRF2, ITGA2, KCNAB3, KCNH6, KCNJ14, KCNK7, KDM3B, KDM4C, KEL, KIAA0232, KIDINS220, KIF15, KLF4, KLHL20, KLRD1, KRT3, KRT32, KRT8P12, KRTAP5-9, LHX5,
LIM2, LIMK1, LIPE, LOC100287483, LOC80054, LONRF3, LRRC20, LRRC8E, LSG1, LTK, MAGEC2, MAP1LC3C, MAP2K4, MAP3K2, MAP6D1, MAP7D1, MATN4, MBD3, MCUR1, METAP1, MICALL1, MIOS, MRPL22, MRTO4, MT4,
MTO1, MYH6, MYO19, MYO9A, MYOG, NAA16, NAA35, NAGLU, NCAPD3, NCBP3, NDUFV2, NECTIN2, NELFB, NEURL1, NKX2-8, NRF1, NT5M, NTSR1, NUP160, NUP54, OCEL1, ODF1, OGFOD2, OGG1, OGN,
OR7C2, OSBP, OSM, OXT, PADI1, PARG, PBX2, PCDHB3, PCMT1, PCTP, PDLIM5, PEF1, PEX3, PIDD1, PIK3C3, PINK1, PLXNC1, POLB, POLR2B, POU2F2, PPP2R5A, PPP4R3B, PRELID3A, PRKRA, PSMB4,
PSMD2, PTGER1, PUF60, PUM2, QPCTL, RAB27A, RALGDS, RAMP3, RGSL1, RHEB, RND1, RPL23A, RPL41, RPP30, RPS10, RPS18, RPS29, RPS4X, RRH, RRP1, RSPH6A, RYBP, SAXO6, SCNN1D, SEMA4A,
SIGLEC5, SIRT6, SLC35C1, SLC35F5, SLC5A5, SMC5, SMPD1, SNIP1, SOX15, SPART, SPOUT1, SPRY4, STAG1, STK11, TAF5, TAGLN3, TCL6, TG, THOC1, TMBIM4, TOMM40, TPGS2, TRIM33, TRIM48, TRMO,
TROAP, TRPC7, TSSC4, TUBB1, UBE2I, UBE3A, UBXN7, UGGT1, UQCRC1, USP16, VAMP4, VIM, VWA7, WDR46, WDR55, WDR62, YJU2B, ZBTB43, ZFP37, ZNF322P1, ZNF335, ZNF358, ZNF430, ZNF821, ZZEF1
